Regulators of lipid droplet formation in BV-2, 5 μg/ml LPS in DMEM with 5% FBS
Mus musculus, BioGRID ORCS

Positive casTLE effect size represents genes targeted by sgRNAs that were enriched in lipid droplet- negative cells; negative effect size represents genes targeted by sgRNAs that were under-represented in lipid droplet- negative cells.

Cells: BV-2 (Microglial Cell Line)
Setup: Timecourse, 90 Hours, 5 μg/ml LPS in DMEM with 5% FBS
Phenotype: regulation of lipid localization
Library: CRISPRn targeted library (Wyss-Coray, 2020) (CRISPRn, knockout, Cas9)
Format: Pool, phenotype screen
Genes scored: 2807
Analysis: CasTLE
Hit criterion: Score.3 (p-Value) < 0.05
Study: Marschallinger J (2020), PMID 31959936

Hits (219):
Slc33a1 Snx17 Rnf220 Peli1 Kctd5 Tspan17 Pgc Cabin1 H2bw2 St6galnac2 Nomo1 Grn Rbck1 Ybx1 Ubl5 Ube2j2 Psmd10 Plbd2 Shox2 Prrx2 Fgfbp3 Mcoln1 Bag6 Dlx3 Hmgn1
Ccdc88b Rps15 Saa3 Cul9 Asb6 Ssr2 Uchl5 Krt73 Bet1 Atp5pb Rabl3 Marchf5 Actl6a Kdm2a Siah1a Icmt Myo1c Rnf31 Matn2 Serpinb7 Cyp2r1 Unc13d Thoc1 Cd207 Dad1
Rnf40 Armc5 Fbxo28 Nsfl1c Dnajb14 Ttc1 Gtpbp10 Acsm3 Mesd Efna2 Ap1ar Cox6a1 Use1 Casc3 Lamtor2 Otud7a Msl3 Ddx42 Acot8 Usp18 Rab35 Spopl Man1a2 Capn12 Slc35d1
Ccl4 Tmem208 Astl Actr6 Ttc32 Pigu Dact2 Snx5 Dhx9 Nfatc2ip Map4 Cpa6 Mtch2 Lclat1 Stx12 C1galt1c1 Arel1 Rnf185 Dse Cln3 Rcl1 Arsg Msrb3 Ppil1 Rnf181
Aip Rims1 Lrif1 Rc3h2 Hyal2 Samd8 Rnf139 Praf2 Trim38 Gdnf Mrps18b Ubr4 Xrra1 Pcgf2 Atpaf2 Vps26c Atg4b Slc30a4 Mplkip Vps35 Dram1 Shcbp1 Pias1 Oasl1 Pin4
Rnf182 Rptn Sh2b1 Trim25 Ift38 Usp46 Syncrip Invs Scnn1a Tmc6 Acsm2 Fbxl3 Pla2g15 Hectd2 Nfyc Uso1 Glra4 Rps25 Eif3f Mrpl51 Prss35 Cyp3a13 Sftpd Faf1 H2ac21
Tspan13 Hes1 Cplx4 Aadac Dnajb8 Nudt16 Rabgef1 Wdtc1 Arfgef2 Arrdc2 Trim54 Rpp38 Fbxo36 Hnrnpc Sh3glb1 Spink5 Fmo1 H4c2 Cav2 Skil Dnajc17 Vac14 Etf1 Cyp2u1 Six3
Btbd8 Atp6v0e Msh4 Dlx5 Fam120a Ankrd60 Foxa3 Otub2 Lztfl1 Lmna Vps54 Sema3a Npc2 P2rx1 Triml1 Gphr Qpctl Fkbp15 Haao Cavin2 Rab40b Atp5mg Ccdc80 Drg1 Derl3
Sema5b Myo18a Gdi2 Asz1 Shkbp1 Ube2z Tmprss13 Hps1 Ltn1 Slc35a1 Hsf1 Ubl3 Ttll2 Tbcd Pdia3 Mon2 Trim10 Dop1a Erlin1
